# CPC003 HCC515 24H-penfluridol-10.0

Organism: Homo sapiens
Source: Enrichr library LINCS L1000 Chem Pert
Set type: genes differentially expressed after treatment with a drug or compound
Resource: https://clue.io/

Up-regulated or higher (87):
ACTN2, AGO2, AIRIM, AKR1C2, ALDH18A1, ANXA2P1, APBB2, APOBEC3A, APOBEC3B, APOE, ARHGEF3, ASRGL1, ATP6V0E1, ATXN10, ATXN2L, ATXN7L1, BIN3, BLVRA, BTF3P11, BUB1, C5, CACNA1D, CALM1, CAV2, CAV3,
CBLL1, CCL25, CCNA2, CDC20, CDH3, CDHR1, CDK4, CHCHD7, CLPX, COL1A1, COPS7A, CORO2B, CORT, COTL1, CRBN, CREB1, CRTAP, CST8, CYP1A2, DCAF10, DENND2D, DERA, DHRS7, DNMT3L, DSE,
DTL, EDA, EEF1D, EIF4E, EPB41L3, ERLIN1, ESR2, ETV2, EZH1, FAM53C, FSCN1, GTF2H2B, GTSE1, HIGD2A, HLF, HMX1, HUS1, ITGA10, JPT2, MLN, PKP3, POLD4, POLE2, PRKAG2, PTK2B,
RAP1GAP, RHOV, RPA2, RTN3, SDHAF3, STK10, SYK, SYNGR3, TAX1BP1, THAP11, TKFC, TRIM13

Down-regulated or lower (145):
HROB, COX7B, KIF14, CNOT4, ITGBL1, CTSE, AOAH, LSR, GUCY1A2, LAMP5, ADAMTS9, ELMO1, ACTB, JMJD6, LINC01558, DRAM1, CAPNS1, DLX4, AKTIP, ATP8B4, CIAO3, TRAM2, EIF4EBP1, DNAAF1, H2AC8,
ALAD, CACNA1I, CHST3, STAT5B, H2AC4, TIMM17B, TGFBR2, CCDC40, PIGF, CPNE6, IKBKE, ARMC8, AKT1, CDC42EP3, ATP2A3, ANXA11, AGGF1, BTN3A1, APRT, DEGS1, ADCY1, ATF5, FUBP1, BCL6, COL5A1,
ADGRA2, HBB, PSMA7, GTF2E2, PHC1, ANO10, ZC2HC1C, APOA1, DAXX, PDE4DIP, CES3, WASF3, ABCC8, OGFRL1, ADGRE3, DMC1, APAF1, CLDN9, IL1R1, FRAT2, FERMT2, CHD9, ADCY2, ABCC6, COL4A6,
CCDC81, BLOC1S1, CD164, ADI1, GABRG2, H2AC6, ARHGAP26, GMIP, PVR, GK, ARHGAP25, ACSBG1, ODAD2, GML, ASB1, OXCT1, BCAP29, RNMT, EED, HESX1, EIF5A, DDX5, COL11A2, CADM4, DUSP3,
RAB27A, FKBP14, GFI1B, COL6A1, ADCK2, GPATCH3, AURKA, CALU, AKR1C1, ALX3, AMH, FOLH1, CDH18, IL1B, CNIH1, ATP2B4, EGFR, LINC00574, PSME2, CDKL5, FGFR2, DCAKD, RRN3, IL27RA, CD47,
DDAH1, BABAM2, BAD, CHRNA4, CDC16, LINC01565, ZNF821, ADAMTS7, PTPRC, FXYD3, SACK1E, GPX7, ARHGDIB, FH, ACTR5, PCMT1, AMD1, TFDP1, ARL1, API5
